Organism: Homo sapiens
Source: Harmonizome dataset LINCS L1000 CMAP Signatures of Differentially Expressed Genes for Small Molecules
Set type: small molecule perturbation
Association: gene-small molecule associations by differential expression of gene following small molecule perturbation
Measurement: gene expression by L1000 assay

Increased expression (62):
IDI1, MSMO1, IDH1, PBX1, NPC1, MAFB, BTG1, SLC2A10, GRN, DDIT3, ZNF423, HK2, INSIG1, HMGCR, BASP1, S100A9, TSC22D3, S100A8, SQLE, VEGFA, CCNG2, KLF4, HMGCS1, TMT1A, KCNMA1,
NRGN, MAPKAPK5, HMOX1, ITGA10, PLCB4, HBP1, CEBPB, RAB31, RNASE4, VAMP1, SRGN, IGHMBP2, GNPDA1, BDH2, S100P, ARMCX1, GREM1, CFD, CYP51A1, TPP1, ADH1B, NEU1, FOXO4, TYROBP, CHN2,
SCD, VPS28, 1060P11.3, DHCR7, PLCB1, HSD17B11, CST3, NEAT1, GM2A, CST1, LDLR, FADS1

Decreased expression (60):
- ACSL5 (acyl-CoA synthetase long chain family member 5)
- ADAM19 (ADAM metallopeptidase domain 19)
- ALCAM (activated leukocyte cell adhesion molecule)
- ALDH18A1 (aldehyde dehydrogenase 18 family member A1)
- ALDH1A3 (aldehyde dehydrogenase 1 family member A3)
- AMD1 (adenosylmethionine decarboxylase 1)
- AREG (amphiregulin)
- ATP1B1 (ATPase Na+/K+ transporting subunit beta 1)
- AUTS2 (activator of transcription and developmental regulator AUTS2)
- AZGP1 (alpha-2-glycoprotein 1, zinc-binding)
- CCL2 (C-C motif chemokine ligand 2)
- CCL20 (C-C motif chemokine ligand 20)
- CCND1 (cyclin D1)
- CCT2 (chaperonin containing TCP1 subunit 2)
- CD47 (CD47 molecule)
- CDC42 (cell division cycle 42)
- CFLAR (CASP8 and FADD like apoptosis regulator)
- CXCL13 (C-X-C motif chemokine ligand 13)
- CXCL14 (C-X-C motif chemokine ligand 14)
- CXCL8 (C-X-C motif chemokine ligand 8)
- DDX21 (DExD-box helicase 21)
- DLC1 (DLC1 Rho GTPase activating protein)
- DLX2 (distal-less homeobox 2)
- EDN1 (endothelin 1)
- EFNB2 (ephrin B2)
- EGF (epidermal growth factor)
- EHD1 (EH domain containing 1)
- ENDOD1 (endonuclease domain containing 1)
- FILIP1L (filamin A interacting protein 1 like)
- FOLR1 (folate receptor alpha)
- FOSL1 (FOS like 1, AP-1 transcription factor subunit)
- GBP1 (guanylate binding protein 1)
- GLIPR1 (GLI pathogenesis related 1)
- GRWD1 (glutamate rich WD repeat containing 1)
- HBEGF (heparin binding EGF like growth factor)
- HPGD (15-hydroxyprostaglandin dehydrogenase)
- IER3 (immediate early response 3)
- IL32 (interleukin 32)
- LGALS3BP (galectin 3 binding protein)
- MAP2K3 (mitogen-activated protein kinase kinase 3)
- MOK (MOK protein kinase)
- NFKBIA (NFKB inhibitor alpha)
- NOLC1 (nucleolar and coiled-body phosphoprotein 1)
- OXTR (oxytocin receptor)
- PHLDA1 (pleckstrin homology like domain family A member 1)
- PHLDA2 (pleckstrin homology like domain family A member 2)
- RIOX2 (ribosomal oxygenase 2)
- RRS1 (regulator of ribosome synthesis 1)
- SERTAD2 (SERTA domain containing 2)
- SHB (SH2 domain containing adaptor protein B)
- SLC2A1 (solute carrier family 2 member 1)
- SLC7A5 (solute carrier family 7 member 5)
- SMAD1 (SMAD family member 1)
- SOX9 (SRY-box transcription factor 9)
- STK17A (serine/threonine kinase 17a)
- TCIM (transcriptional and immune response regulator)
- TM9SF3 (transmembrane 9 superfamily member 3)
- TNFAIP3 (TNF alpha induced protein 3)
- TUBB2A (tubulin beta 2A class IIa)
- UGCG (UDP-glucose ceramide glucosyltransferase)

Set: BRD-A22032524_AMLODIPINE BESYLATE_HA1E_6.0_h_10.0_um
